Set: CPC007 A549 6H-ncgc00183371-01-10.0
Species: Homo sapiens
Database: Enrichr library LINCS L1000 Chem Pert
Set type: genes differentially expressed after treatment with a drug or compound
Resource: https://clue.io/

Up-regulated or higher (150):
- AASS (aminoadipate-semialdehyde synthase)
- ABCA4 (ATP binding cassette subfamily A member 4)
- ABCF2 (ATP binding cassette subfamily F member 2)
- ACP5 (acid phosphatase 5, tartrate resistant)
- ACTL7A (actin like 7A)
- ACVR1 (activin A receptor type 1)
- ADCY2 (adenylate cyclase 2)
- ADH5 (alcohol dehydrogenase 5 (class III), chi polypeptide)
- ADRB3 (adrenoceptor beta 3)
- AKT1 (AKT serine/threonine kinase 1)
- AP2S1 (adaptor related protein complex 2 subunit sigma 1)
- AP3D1 (adaptor related protein complex 3 subunit delta 1)
- APC (APC regulator of Wnt signaling pathway)
- APC2 (APC regulator of Wnt signaling pathway 2)
- APOBEC3A (apolipoprotein B mRNA editing enzyme catalytic subunit 3A)
- APOBEC3B (apolipoprotein B mRNA editing enzyme catalytic subunit 3B)
- APOE (apolipoprotein E)
- ARG2 (arginase 2)
- ASPH (aspartate beta-hydroxylase)
- ASRGL1 (asparaginase and isoaspartyl peptidase 1)
- ATP2B3 (ATPase plasma membrane Ca2+ transporting 3)
- ATXN10 (ataxin 10)
- ATXN3 (ataxin 3)
- BABAM2 (BRISC and BRCA1 A complex member 2)
- BIRC2 (baculoviral IAP repeat containing 2)
- BRAP (BRCA1 associated protein)
- BTBD3 (BTB domain containing 3)
- C11orf71 (chromosome 11 open reading frame 71)
- C19orf53 (chromosome 19 open reading frame 53)
- C2CD5 (C2 calcium dependent domain containing 5)
- C5 (complement C5)
- CACNA1G (calcium voltage-gated channel subunit alpha1 G)
- CANX (calnexin)
- CAPN9 (calpain 9)
- CBLL1 (Cbl proto-oncogene like 1)
- CCDC144A (coiled-coil domain containing 144A)
- CCDC81 (coiled-coil domain containing 81)
- CCL25 (C-C motif chemokine ligand 25)
- CCNB2 (cyclin B2)
- CD300A (CD300a molecule)
- CD3E (CD3 epsilon subunit of T-cell receptor complex)
- CD55 (CD55 molecule (Cromer blood group))
- CDC27 (cell division cycle 27)
- CDC42EP1 (CDC42 effector protein 1)
- CDH3 (cadherin 3)
- CDKN2D (cyclin dependent kinase inhibitor 2D)
- CEP68 (centrosomal protein 68)
- CEP85 (centrosomal protein 85)
- CERS4 (ceramide synthase 4)
- CETN1 (centrin 1)
- CHMP3 (charged multivesicular body protein 3)
- CHRNA9 (cholinergic receptor nicotinic alpha 9 subunit)
- CLU (clusterin)
- COCH (cochlin)
- COLGALT2 (collagen beta(1-O)galactosyltransferase 2)
- COLQ (collagen like tail subunit of asymmetric acetylcholinesterase)
- CPA2 (carboxypeptidase A2)
- CPD (carboxypeptidase D)
- CREB1 (cAMP responsive element binding protein 1)
- CUL9 (cullin 9)
- CYP1A2 (cytochrome P450 family 1 subfamily A member 2)
- CYP2W1 (cytochrome P450 family 2 subfamily W member 1)
- DBP (D-box binding PAR bZIP transcription factor)
- DCAF11 (DDB1 and CUL4 associated factor 11)
- DDB2 (damage specific DNA binding protein 2)
- DPP3 (dipeptidyl peptidase 3)
- DPYSL4 (dihydropyrimidinase like 4)
- DRD1 (dopamine receptor D1)
- DRD2 (dopamine receptor D2)
- DYNC2LI1 (dynein cytoplasmic 2 light intermediate chain 1)
- EHBP1 (EH domain binding protein 1)
- EIF3M (eukaryotic translation initiation factor 3 subunit M)
- ENSA (endosulfine alpha)
- EPS8L2 (EPS8 signaling adaptor L2)
- ERAL1 (Era like 12S mitochondrial rRNA chaperone 1)
- ERC2 (ELKS/RAB6-interacting/CAST family member 2)
- FAIM (Fas apoptotic inhibitory molecule)
- FBXL12 (F-box and leucine rich repeat protein 12)
- FGF14 (fibroblast growth factor 14)
- FLJ42627 (uncharacterized LOC645644)
- FOXG1 (forkhead box G1)
- GADD45B (growth arrest and DNA damage inducible beta)
- GAPDH (glyceraldehyde-3-phosphate dehydrogenase)
- GHR (growth hormone receptor)
- GP6 (glycoprotein VI platelet)
- GRN (granulin precursor)
- GSG1 (germ cell associated 1)
- GTF2H3 (general transcription factor IIH subunit 3)
- GYPA (glycophorin A (MNS blood group))
- HDGFL3 (HDGF like 3)
- HS3ST3A1 (heparan sulfate-glucosamine 3-sulfotransferase 3A1)
- IDUA (alpha-L-iduronidase)
- IFT122 (intraflagellar transport 122)
- ITGAV (integrin subunit alpha V)
- KCND2 (potassium voltage-gated channel subfamily D member 2)
- KIR2DS5 (killer cell immunoglobulin like receptor, two Ig domains and short cytoplasmic tail 5)
- LINC00574 (long independently transcribed non-coding RNA 574)
- LSM5 (LSM5 homolog, U6 small nuclear RNA and mRNA degradation associated)
- MACROH2A2 (macroH2A.2 histone)
- MIA2 (MIA SH3 domain ER export factor 2)
- MPC2 (mitochondrial pyruvate carrier 2)
- NKAPD1 (NKAP domain containing 1)
- NOS3 (nitric oxide synthase 3)
- NOSIP (nitric oxide synthase interacting protein)
- NPEPL1 (aminopeptidase like 1)
- NPHP4 (nephrocystin 4)
- NPRL3 (NPR3 like, GATOR1 complex subunit)
- OGFOD2 (2-oxoglutarate and iron dependent oxygenase domain containing 2)
- OLFML2B (olfactomedin like 2B)
- PAGR1 (PAXIP1 associated glutamate rich protein 1)
- PAX4 (paired box 4)
- PLCE1 (phospholipase C epsilon 1)
- PLP1 (proteolipid protein 1)
- PLS1 (plastin 1)
- PLS3 (plastin 3)
- PLXDC1 (plexin domain containing 1)
- PLXNA1 (plexin A1)
- PNMA2 (PNMA family member 2)
- PPARG (peroxisome proliferator activated receptor gamma)
- PPP1R14B (protein phosphatase 1 regulatory inhibitor subunit 14B)
- PPP1R17 (protein phosphatase 1 regulatory subunit 17)
- PRCP (prolylcarboxypeptidase)
- PSMB8 (proteasome 20S subunit beta 8)
- RAP1GAP (RAP1 GTPase activating protein)
- REG1CP (regenerating family member 1 gamma, pseudogene)
- RELB (RELB proto-oncogene, NF-kB subunit)
- RHOV (ras homolog family member V)
- RNASET2 (ribonuclease T2)
- RNH1 (ribonuclease/angiogenin inhibitor 1)
- RPA1 (replication protein A1)
- RPL18 (ribosomal protein L18)
- RREB1 (ras responsive element binding protein 1)
- SIKE1 (suppressor of IKBKE 1)
- SLC22A1 (solute carrier family 22 member 1)
- SLC37A4 (solute carrier family 37 member 4)
- SLC3A2 (solute carrier family 3 member 2)
- SLC5A6 (solute carrier family 5 member 6)
- SNCA (synuclein alpha)
- SPN (sialophorin)
- SSTR3 (somatostatin receptor 3)
- STIMATE (STIM activating enhancer)
- TANK (TRAF family member associated NFKB activator)
- TCP11L1 (t-complex 11 like 1)
- TP53BP1 (tumor protein p53 binding protein 1)
- TRIM13 (tripartite motif containing 13)
- TRPM3 (transient receptor potential cation channel subfamily M member 3)
- UBE2C (ubiquitin conjugating enzyme E2 C)
- UBQLN2 (ubiquilin 2)
- WASHC3 (WASH complex subunit 3)
- ZNF821 (zinc finger protein 821)

Down-regulated or lower (70):
- HGF (hepatocyte growth factor)
- PSME2 (proteasome activator subunit 2)
- ATP5MJ (ATP synthase membrane subunit j)
- CLN5 (CLN5 lysosomal BMP synthase)
- GTF2A1 (general transcription factor IIA subunit 1)
- FBLN2 (fibulin 2)
- VPS26C (VPS26 endosomal protein sorting factor C)
- PRUNE1 (prune exopolyphosphatase 1)
- RPN1 (ribophorin I)
- SEC61A2 (SEC61 translocon subunit alpha 2)
- DNAJC1 (DnaJ heat shock protein family (Hsp40) member C1)
- CHIC2 (cysteine rich hydrophobic domain 2)
- TNFRSF4 (TNF receptor superfamily member 4)
- CNIH1 (cornichon family member 1)
- OAZ2 (ornithine decarboxylase antizyme 2)
- H2AC8 (H2A clustered histone 8)
- STAT5B (signal transducer and activator of transcription 5B)
- PRLH (prolactin releasing hormone)
- MELK (maternal embryonic leucine zipper kinase)
- FERMT2 (FERM domain containing kindlin 2)
- NR3C1 (nuclear receptor subfamily 3 group C member 1)
- ARHGDIB (Rho GDP dissociation inhibitor beta)
- PGRMC1 (progesterone receptor membrane component 1)
- CD86 (CD86 molecule)
- PLEKHH3 (pleckstrin homology, MyTH4 and FERM domain containing H3)
- GAS2 (growth arrest specific 2)
- CASP10 (caspase 10)
- SNTB2 (syntrophin beta 2)
- CDC42 (cell division cycle 42)
- GTF2E2 (general transcription factor IIE subunit 2)
- GNAI3 (G protein subunit alpha i3)
- CEMIP2 (cell migration inducing hyaluronidase 2)
- CACNA1I (calcium voltage-gated channel subunit alpha1 I)
- ZC2HC1C (zinc finger C2HC-type containing 1C)
- ELMO1 (engulfment and cell motility 1)
- GPR25 (G protein-coupled receptor 25)
- CEBPB (CCAAT enhancer binding protein beta)
- CADM4 (cell adhesion molecule 4)
- ASB1 (ankyrin repeat and SOCS box containing 1)
- COL5A1 (collagen type V alpha 1 chain)
- CTRB2 (chymotrypsinogen B2)
- ATRAID (all-trans retinoic acid induced differentiation factor)
- NENF (neudesin neurotrophic factor)
- TFDP1 (transcription factor Dp-1)
- HROB (homologous recombination factor with OB-fold)
- MYL9 (myosin light chain 9)
- APAF1 (apoptotic peptidase activating factor 1)
- OGDH (oxoglutarate dehydrogenase)
- CMAS (cytidine monophosphate N-acetylneuraminic acid synthetase)
- GUCA2B (guanylate cyclase activator 2B)
- LHX1 (LIM homeobox 1)
- FBXW10B (F-box and WD repeat domain containing 10B)
- VIPAS39 (VPS33B interacting protein, apical-basolateral polarity regulator, spe-39 homolog)
- ATP6V0C (ATPase H+ transporting V0 subunit c)
- ADRA1A (adrenoceptor alpha 1A)
- ALPG (alkaline phosphatase, germ cell)
- FAM234B (family with sequence similarity 234 member B)
- EGFR (epidermal growth factor receptor)
- FCAR (Fc alpha receptor)
- GPATCH3 (G-patch domain containing 3)
- OXCT1 (3-oxoacid CoA-transferase 1)
- GFI1B (growth factor independent 1B transcriptional repressor)
- DAXX (death domain associated protein)
- DEGS1 (delta 4-desaturase, sphingolipid 1)
- INPP1 (inositol polyphosphate-1-phosphatase)
- EML3 (EMAP like 3)
- AK2 (adenylate kinase 2)
- AGPAT4 (1-acylglycerol-3-phosphate O-acyltransferase 4)
- MPP3 (MAGUK p55 scaffold protein 3)
- IL16 (interleukin 16)
